Organism: Mus musculus
Source: Enrichr library TF Perturbations Followed by Expression
Set type: genes differentially expressed after knockdown, knockout, mutation or overexpression of the named gene
Resource: http://www.ncbi.nlm.nih.gov/geo/

Up-regulated or higher (399):
Pck1, Acadm, Psma2, Hamp, H2af-ps2, Ehhadh, F10, Prdx4, Cfhr2, Rnasek, Itih2, Cct8, Ndufa13, Ctsh, Mrpl52, Ndrg2, Agxt, Serinc3, Atp6v1g1, Fxyd1, Atp5po, Fasn, Rpl6, Hgfac, Pttg1ip,
Ang, Rps26, Rps7, Gjb2, Acsl5, Igkc, Ppa1, Ndufb10, Fbp1, Svil, Rpl10a, Tm7sf2, Rps27a, Cyb5r3, Hadh, Fpgs, Zwint, Psmd1, Rab9, Atp5pf, Psmb6, Hspe1, Gnmt, Cd164, Lcat,
Abcd3, Dscaml1, Atf4, Gnai3, Idi1, G6pc1, Cyc1, Serpina10, Ndufs5, Rarres2, Cox7a2, Cp, Rps15a, Psmc2, Arfgap2, Ctnnb1, Pgk1, Cnbp, Alad, Serpina6, Itgb1, Rgn, ADH1A, Gstt1, Lpin1,
Vtn, Hagh, Sod1, Mrps34, Eci2, Tuba1c, Papss2, Slc29a1, Atp5f1c, Rpl7, F2, Rps5, Mrpl24, Hadhb, Col18a1, Hk1, Actg1, Slc2a2, Dsg2, Cops6, Cox17, Psmb4, Prlr, Hmgn1, Hspa9,
Apoa4, Rbbp7, Anapc5, Uqcrh, Psma3, Rpl10, Nsdhl, Lamp2, Psmd6, Hsd3b7, Lgals9, Chchd10, Sft2d1, Prdx1, Sar1a, Etfa, Ifitm3, Ndufb5, Psmb3, Rpl28, Hibadh, Hsp90ab1, St3gal5, Lifr, Morf4l1,
Fdft1, Pon1, Hsp90b1, Mst1, Bud31, Rdh11, Pomp, Lect2, Mtch2, Psma4, Ebp, Rpl23a, Ece1, Srebf1, Rps28, Ndufb9, MT2A, Ptma, Psmd4, Fdps, F5, Mpc2, Igf1, Snx3, Serpinc1,
Serpinf2, Gstz1, Lss, Fgg, Rpl18, Calm2, Ldha, Ndufa2, Ndufv1, Ei24, Tat, Rnf141, Pter, Tst, Rad51b, Slc25a15, Selenot, Pcbd1, C4a, Ddt, Rbp1, Cct7, Apoa5, Clec4f, Cideb,
Elovl6, Psma5, Hdgf, Agt, Aadac, Rac1, Itih3, Gamt, Pemt, Dnaja1, Pdcd4, Apoc2, Adk, Mcfd2, Dpm3, Herpud1, Csad, Mbl2, Dynll1, Saraf, Igfals, Hal, Idh1, Scarb1, Ppia,
Snrpd2, Serpind1, Lsr, Rps11, Afm, Suclg2, Ldlr, Gpam, Fmo1, Rps6, Errfi1, Dct, Rpl7a, Fkbp4, Slc38a4, Rps17, Sc5d, Hbs1l, Gstk1, Hpgd, Ptms, Jtb, Dld, Mrpl51, Ubl5,
Hspa8, Rps4x, Eif3c, Gstt2, Fga, Rnf10, Eef2, Hmgcs1, Pdhb, Ppp2r5a, Ndufb11, Cst3, Phb2, Pcyox1, Sigmar1, Ndufa11, Fads1, Rpl3, Sumo3, Rps23, Hsd17b2, Sdhc, Glud1, Rpl19, Cdo1,
Uqcr11, Rnf149, Apoc4, Itih1, Cfi, Atp5f1e, Slc10a1, Dvl1, Hao2, Rps10, Ubxn1, Ndufs6, Thrsp, Rpl41, Elovl5, Psma6, Elob, Pcyt2, Ech1, Samm50, Cct4, Rpl37, Fabp5, Ndufc1, Cmbl,
Polr2k, Cltc, Acsl1, Apoh, Mrfap1, Prdx3, Pnp, Retreg1, Msmo1, Ybx1, Sqle, Rpl21, Rpl36, Rrbp1, Etfdh, Tomm7, Echs1, Cnpy2, Aldh3a2, Rpl37a, Sem1, Sec14l2, Apof, H3f3b, Gabarap,
Ndufb3, Cfhr1, Ctsl, Igfbp2, Upp2, Ahsg, Sqor, Cnn3, Ptp4a1, Sec11a, Dbi, Pzp2, Cog6, Psen2, Cs, Sdhd, Rtn4, Mdh2, H3f3a, Tpi1, Fggy, Uqcrb, Gcsh, Skp1, Gjb1,
Cfh, Bsg, Npm1, Rpl27a, Ppdpf, F13b, Copa, Ndufa9, Fkbp2, Psma7, Suclg1, Vps28, Plg, Rpl22l1, Cyp17a1, Nit2, Rack1, Qdpr, Manf, Lipc, Pcbp1, Ndufb8, MARC2, Cps1, Tuba1b,
Dnaja3, Rplp1, F7, Apom, Rsrp1, Vkorc1, Ndufa7, Inmt, Bhmt2, Snrk, Rps19, Ndfip1, Hpn, Mia2, Elovl2, Slc25a20, Bhmt, Itih4, Rps3, Hint1, Gldc, Acly, Eif4a2, Hspd1, Apcs,
Psmc6, Timm13, Atf5, Fabp2, Rpl13, Klkb1, Dmgdh, Rpl5, Sptssa, Hsd11b1, Fgb, Tubb2a, Naxe, Tpt1, Tuba1a, Slc27a2, Hmgcs2, Timm23, Cebpa, Aldh9a1, Fmo3, Dhrsx, Hspa5, Etfb

Down-regulated or lower (107):
- Abcc3 (ATP-binding cassette, sub-family C member 3)
- Abcg2 (ATP binding cassette subfamily G member 2 (Junior blood group))
- Acaa2 (acetyl-CoA acyltransferase 2)
- Acp5 (acid phosphatase 5, tartrate resistant)
- Akr1a1 (aldo-keto reductase family 1, member A1)
- Alas1 (aminolevulinic acid synthase 1)
- Alas2 (aminolevulinic acid synthase 2, erythroid)
- Alb (albumin)
- Aldh1a1 (aldehyde dehydrogenase family 1, subfamily A1)
- Aldh2 (aldehyde dehydrogenase 2, mitochondrial)
- Aldh7a1 (aldehyde dehydrogenase family 7, member A1)
- Aldob (aldolase B, fructose-bisphosphate)
- Ambp (alpha 1 microglobulin/bikunin precursor)
- Aox1 (aldehyde oxidase 1)
- Apoa1 (apolipoprotein A-I)
- Apob (apolipoprotein B)
- Apoc1 (apolipoprotein C-I)
- Apoe (apolipoprotein E)
- Atp6v0e2 (ATPase, H+ transporting, lysosomal V0 subunit E2)
- Azgp1 (alpha-2-glycoprotein 1, zinc)
- B2m (beta-2 microglobulin)
- C4bp (complement component 4 binding protein)
- C9 (complement component 9)
- Chpt1 (choline phosphotransferase 1)
- Clu (clusterin)
- Comt (catechol-O-methyltransferase)
- Cox6a1 (cytochrome c oxidase subunit 6A1)
- Creg1 (cellular repressor of E1A-stimulated genes 1)
- Cstb (cystatin B)
- Scp2 (sterol carrier protein 2, liver)
- Ctsz (cathepsin Z)
- Cxcl1 (C-X-C motif chemokine ligand 1)
- Cxcl13 (C-X-C motif chemokine ligand 13)
- Cyb5a (cytochrome b5 type A (microsomal))
- Cyp1a2 (cytochrome P450, family 1, subfamily a, polypeptide 2)
- Cyp2e1 (cytochrome P450, family 2, subfamily e, polypeptide 1)
- Cyp7b1 (cytochrome P450, family 7, subfamily b, polypeptide 1)
- Dio1 (deiodinase, iodothyronine, type I)
- Dnaaf10 (dynein axonemal assembly factor 10)
- Enpp2 (ectonucleotide pyrophosphatase/phosphodiesterase 2)
- Ephx1 (epoxide hydrolase 1, microsomal)
- Ephx2 (epoxide hydrolase 2, cytoplasmic)
- Etfbkmt (electron transfer flavoprotein beta subunit lysine methyltransferase)
- Fabp1 (fatty acid binding protein 1, liver)
- Fmo5 (flavin containing monooxygenase 5)
- G0s2 (G0/G1 switch gene 2)
- Gc (vitamin D binding protein)
- Gcdh (glutaryl-Coenzyme A dehydrogenase)
- Gdpd3 (glycerophosphodiester phosphodiesterase domain containing 3)
- Gnas (GNAS complex locus)
- Grina (glutamate receptor, ionotropic, N-methyl D-aspartate-associated protein 1 (glutamate binding))
- Gsta3 (glutathione S-transferase, alpha 3)
- Gstm1 (glutathione S-transferase, mu 1)
- Gstm3 (glutathione S-transferase, mu 3)
- Gstp1 (glutathione S-transferase, pi 1)
- H2bc4 (H2B clustered histone 4)
- Hp (haptoglobin)
- Hpx (hemopexin)
- Hsd17b10 (hydroxysteroid (17-beta) dehydrogenase 10)
- Hsd3b2 (hydroxy-delta-5-steroid dehydrogenase, 3 beta- and steroid delta-isomerase 2)
- Id2 (inhibitor of DNA binding 2)
- Ifi27 (interferon, alpha-inducible protein 27)
- Itm2b (integral membrane protein 2B)
- Kng1 (kininogen 1)
- Lamp1 (lysosomal-associated membrane protein 1)
- Lcn2 (lipocalin 2)
- Lgals1 (lectin, galactose binding, soluble 1)
- Ly6e (lymphocyte antigen 6 family member E)
- Man2a1 (mannosidase 2, alpha 1)
- Marco (macrophage receptor with collagenous structure)
- Mgst1 (microsomal glutathione S-transferase 1)
- Mpeg1 (macrophage expressed gene 1)
- Nfe2l2 (nuclear factor, erythroid derived 2, like 2)
- Nfkbia (nuclear factor of kappa light polypeptide gene enhancer in B cells inhibitor, alpha)
- Nr1h4 (nuclear receptor subfamily 1, group H, member 4)
- Hrg (histidine-rich glycoprotein)
- Orm2 (orosomucoid 2)
- Park7 (Parkinson disease (autosomal recessive, early onset) 7)
- Pdxk (pyridoxal (pyridoxine, vitamin B6) kinase)
- Pgrmc1 (progesterone receptor membrane component 1)
- Phlda1 (pleckstrin homology like domain, family A, member 1)
- Phyh (phytanoyl-CoA hydroxylase)
- Pigr (polymeric immunoglobulin receptor)
- Plin2 (perilipin 2)
- Plk3 (polo like kinase 3)
- Reep6 (receptor accessory protein 6)
- Rnase4 (ribonuclease, RNase A family 4)
- Saa2 (serum amyloid A 2)
- SAA3P
- Selenbp1 (selenium binding protein 1)
- Serpina12 (serine (or cysteine) peptidase inhibitor, clade A (alpha-1 antiproteinase, antitrypsin), member 12)
- Serping1 (serine (or cysteine) peptidase inhibitor, clade G, member 1)
- Slc22a1 (solute carrier family 22 (organic cation transporter), member 1)
- Slc25a19 (solute carrier family 25 (mitochondrial thiamine pyrophosphate carrier), member 19)
- Slc25a47 (solute carrier family 25, member 47)
- Tdo2 (tryptophan 2,3-dioxygenase)
- Tef (thyrotroph embryonic factor)
- Tmem176a (transmembrane protein 176A)
- Tmem176b (transmembrane protein 176B)
- Tmem205 (transmembrane protein 205)
- Tsku (tsukushi, small leucine rich proteoglycan)
- Ubc (ubiquitin C)
- Ubd (ubiquitin D)
- Ugdh (UDP-glucose dehydrogenase)
- Uox (urate oxidase)
- Uqcrc2 (ubiquinol cytochrome c reductase core protein 2)
- Usp2 (ubiquitin specific peptidase 2)

Gene list: NFE2L2 KNOCKOUT FEMALE MOUSE GSE867 CREEDSID GENE 1363
Study: GSE867
